Dexamethasone
Homo sapiens, Enrichr library LINCS L1000 Chem Pert Consensus Sigs

Set type: genes differentially expressed after treatment with a drug or compound
Resource: https://maayanlab.cloud/sigcom-lincs/#/Download

Up-regulated or higher (248):
ABCA3, ABLIM1, ABLIM3, ACSL1, ADGRF5, ADH1B, AFF1, AHNAK, ALOX15B, ANOS1, AOX1, APOLD1, AQP3, AREG, ARHGDIB, ARID5B, ASS1, ATAD2, BAG3, BCL2L1, BCL6, BHMT2, BIRC3, C1QB, C3,
C7, CA2, CAPN1, CAV1, CAVIN2, CCNA2, CCNE2, CD163, CD9, CEBPD, CENPU, CFD, CITED2, COBLL1, COL4A3, CP, CPM, CRIP1, CRIP2, CRYAB, CRYBG1, CSTA, CTDSPL, CTSH, CXCL13,
CXCL14, CYB5A, CYP4B1, DDIT4, DEPP1, DHCR24, DKK1, DLAT, DTX4, DUSP1, ECHDC3, EFEMP1, ELL2, EMP1, ESRP2, EZR, F13A1, F3, FAM107A, FASN, FASTKD5, FBLN1, FEN1, FGG, FILIP1L,
FKBP5, FOXO1, FOXO3, FPR1, FSTL3, FXYD2, GADD45B, GCH1, GINS2, GLRX, GLUL, GPRC5A, GRAMD2B, GYS1, HACD2, HCLS1, HILPDA, HMGB2, HMGB3, HMGN3, HOPX, HSPB1, IFITM1, IFITM2, IFITM3,
IFNGR1, IL18, IL1R1, IL7R, IMPA2, INPP5A, IRAK3, IRS2, IRX4, ITGB1BP1, ITGB4, JADE1, JADE2, KLF2, KLF6, KLF7, KLF9, KRT14, KRT5, KRT6A, KRT6B, KRT7, LOX, LPCAT1, LPL,
LTF, MAOA, MAOB, MAP3K6, MBD2, MCL1, MCM2, MFAP5, MGAM, MKNK2, MMP19, MPO, MPZL2, MT1E, MT1F, MT1G, MT1H, MT1HL1, MT1M, MT1X, MTUS1, MUC1, MYC, MYO1B, NAMPT,
NAT1, NEDD9, NFKBIA, NNMT, NOL3, NUP85, NUSAP1, OPN3, OXCT1, PCLAF, PCSK5, PDK4, PDLIM1, PDZD2, PER1, PGC, POLE2, POLR1D, PPL, PRC1, PRKAG2, PRKCD, PTGER3, PTPN1, RASSF4,
RBM3, RCAN2, RETREG1, RGCC, RGS1, RGS2, RHOB, RHOD, RPS6KA2, RRM2, S100A10, S100A14, S100A2, S100A8, S100A9, SAP30, SCEL, SCNN1A, SDC4, SERPINA1, SERPINA3, SERPINE1, SERPINF1, SERPING1, SFN,
SFTPA2, SFTPB, SFTPC, SFTPD, SGK1, SH3TC1, SIK1, SLA, SLC19A2, SLC1A3, SLC31A2, SLC7A6, SLCO4A1, SLPI, SOD2, SPOCK2, SPRR1B, SPTSSA, SQOR, SSBP2, STK39, STOM, SYBU, TACC2, TACSTD2,
TAGLN2, TFCP2L1, TGFBR2, TIMM9, TIPARP, TJP2, TLR2, TMEM204, TMT1A, TNS1, TRIM14, TRIM22, TRIM29, TSC22D3, TXNIP, UGP2, VAMP8, VSIG4, YBX3, ZBTB16, ZFAND5, ZFP36, ZFP36L2

Down-regulated or lower (246):
ACKR3, ACTR3, ACVR1, ADGRG1, AHI1, AKR1B10, ALDH1A2, AMIGO2, ANO1, ANXA10, AP1S2, APOBEC3G, ARHGEF2, ARL4C, ARMCX2, ASNS, ATF3, ATP10B, ATP2B1, ATP8B1, ATP9A, AXL, BCHE, BEX1, BEX4,
BHLHE40, BHLHE41, BMP2, BTN3A3, CACNA1A, CADM1, CCL2, CD200, CD83, CDH17, CEACAM5, CEMIP, CHAC1, CHI3L1, CHST1, CLEC2B, CNIH3, COL15A1, COL1A2, COLEC12, CREB3L1, CRISP3, CSF1, CTSB, CTSL,
CX3CR1, CXCL1, CXCL12, CXCL3, CXCL6, CXCL8, DDIT3, DLX2, DNAJC12, DOCK10, DOK5, DPYSL3, DRAP1, DUOX2, DUSP4, DUSP6, ECM1, EFHD2, EGR2, EGR3, ELF3, ENPP1, ESR1, FEZ1, FMOD,
FOSL1, FOXF2, FZD10, G0S2, GALNT12, GALNT7, GATA6, GCLM, GDF15, GEM, GFPT1, GNG11, GPM6A, GPNMB, GPX2, GRIA2, GSTM3, HAS2, HBEGF, HEPH, HES1, HEY2, HHEX, HMGA1, HMGCS2,
HMOX1, HOMER1, HSPA1A, ID4, IER3, IGFBP3, IGFBP5, IL11, IL13RA2, IL6, INSIG1, INSM1, ISYNA1, ITPRID2, JCHAIN, JUN, KCNJ2, KDM3A, LARP6, LEF1, LGALS3BP, LGALS4, LGR5, LIF, LIMA1,
LMO4, LPXN, LRP12, LY75, LYPD1, MAF, MAGED2, MAMLD1, MAP7, MARCKS, MARCKSL1, MAST4, MATN2, MDK, MID1, MMP12, MPPED2, MYO10, NAV3, NCALD, NKX2-2, NOVA1, NR0B1, NR1D2, NR4A2,
NT5E, NTRK2, NTS, OLFM4, PBX1, PCSK1, PDGFRA, PDLIM4, PDZRN3, PEG3, PER3, PHLDA1, PHLDA2, PLAT, PLAU, PLAUR, PLK2, PLPP2, PNMA8A, PRAME, PRKACB, PROM1, PRRX1, PSAT1, PSMB9,
PTGS2, PTN, PTPRD, PTPRN2, QPCT, RAP1GAP, RAP2B, RASA1, RELB, RGS3, RNF128, RRBP1, RUBCNL, SATB2, SCG5, SEL1L3, SERINC5, SERPINE2, SERPINI1, SH2B3, SLC2A10, SLC7A11, SMAD3, SMARCA1, SOX10,
SOX9, SPATA20, SPP1, SPRY2, SQSTM1, SRC, SSH1, ST8SIA1, STC1, STC2, STEAP1, STX1A, SV2A, SYNJ2, TBX3, TCEAL2, TCN1, TFF1, TFF3, TGFBI, TMEM158, TNC, TNFRSF11B, TOX3, TP53BP1,
TRIB2, TRIB3, TTC3, TUBB2B, UCHL1, UGDH, VCAM1, VEGFA, VEGFC, VLDLR, VTCN1, WNT5A, WT1, WWTR1, XPOT, XYLT1, YES1, ZCCHC24, ZEB2, ZFPM2, ZMIZ1
